Organism: Homo sapiens
Source: Harmonizome dataset LINCS L1000 CMAP Chemical Perturbation Consensus Signatures
Set type: small molecule perturbation
Association: gene-small molecule associations by differential expression of gene following small molecule perturbation
Measurement: gene expression by L1000 assay

Increased expression (357):
TNPO3, HNRNPA1, DDX23, DNAJC7, LHCGR, CDK2, VENTXP1, XCR1, TNP2, QTRT2, CAPN6, GLYR1, KIR2DL4, MS4A2, OR1E1, IFNA14, COL9A3, EDN3, SMO, MMP26, FBXO38, MC5R, NFX1, PAX4, RAB9BP1,
DCTD, BPESC1, USP29, PPWD1, TTC21B, MCF2L2, TEX12, SCN11A, IFNA10, SNX29P2, PPEF2, NPHP1, ZNF814, HARS2, OR2B6, ZNF674, ZBTB33, POLR1HASP, NRDE2, FCGR1A, ZNF682, KIF24, TAS2R8, SPO11, GS1-600G8.3,
TIMELESS, S1PR5, SPTBN5, ZNF227, CYP2B6, IFNA16, KRTAP5-8, CLCA3P, CABP5, AP3B1, SNX29, RAB3GAP1, TCF12, NPBWR2, MLNR, LIMCH1, FBXL7, LOXL3, SYCE1L, TMEM39B, SMG9, KRTAP2-4, HNRNPA3P1, ACSM3, MCHR1,
NUP205, B3GALT5, ZNF480, BMS1, DHX16, P2RY4, BTNL2, OR2F2, SFSWAP, UFC1, CTNNA1, ADAMTS6, GP6, CLK2, ECI2, UNC93A, HCN4, RNF185, CBLIF, ZNF549, RBM28, ARHGAP25, OR2J3, FRK, THAP9,
FKBP2, TMBIM6, DHX35, ZNF573, PIGG, ATP5F1B, PDE12, KHDC4, AHNAK, GJC1, PSMD11, SDF2L1, ABCD2, CAMK1G, CFAP68, SIGLEC6, DMP1, ZNF750, EZH2, ZNF41, FASTK, PDE6C, RFPL1, GDF10, GRM7,
ARHGEF26, ZNF471, BTRC, ADTRP, FOXL2, MYO1E, KRTAP4-7, METTL17, AQR, TLL1, ENTREP3, USH2A, PNISR, KNTC1, OGDH, PLEKHA1, OR2C1, ZNF767P, ADGB, OR10H2, EPHX3, GPLD1, HDAC3, ADGRG6, TPH1,
SRP14, HOXA11, CNPY2, SLC4A10, NAP1L2, CNOT1, MTNAP1, GNRHR, ZBTB14, TCN2, PAFAH2, ERBB3, IGF2R, NEMP1, ICMT, GCM2, SDF4, SMARCC1, GNS, SEPTIN2, DDX17, GLCE, PI4K2A, SH2B1, NASP,
AGBL3, NAP1L1, ZFAND3, USP53, LAX1, GPR37, DPPA4, ERAP2, EIF4H, NACA, CCR4, FUS, RBM5, ZNF749, GOLGA6A, PGBD5, ZNF510, RXRG, SLC7A4, MC3R, CTAGE1, IFNA7, MPZ, FRYL, IFNA17,
ASB4, ARHGEF40, CRHR2, BRME1, EPN3, NETO2, NFE2L3, PDC, FAM20B, NEB, AGBL2, TAS2R1, LORICRIN, HNRNPA0, GNG12, SLTM, NOX3, DOT1L, SLC25A5, CNTLN, ALOX12B, VCP, TFG, MTMR11, SLC35B1,
SECTM1, TCERG1, UTP25, ZNF8, RPL13P5, KRT2, LAMB1, ZNF157, PPBPP2, SNRPA, PRDM4, PSMB8, IFNA5, GALR3, MAGEC3, PPIL2, DGKE, GNAT3, GARNL3, AP4E1, ZNF695, MTO1, TMEFF1, A4GNT, ATP4B,
SECISBP2, SBSPON, LRAT, SPINT3, ZNF391, COBL, FAM135A, ERCC3, TMEM144, PTH, RARS2, CNTN5, ROR2, RHOT2, TRAF3IP3, EFCC1, OR11A1, ADAMTS9, EDRF1, KCNJ10, NSUN5P1, GRB10, IFNA8, TAAR2, MECOM,
ZNF75D, VPS39, DAP3, INHBC, MTMR7, LPA, KCNK13, BCAN, SPINK5, CHAD, OLAH, BCL2L13, SOX5, HRH4, ZNF770, TMX2, TPPP3, SEMA3E, ZNF780B, H4C7, ZNF205-AS1, NUCLEOLIN, TTC17, PGGT1B, KERA,
MC2R, CHRNB4, AGK, PIAS1, DCT, ZNF667, IFNA4, GPR15, NOLC1, ZC3HAV1, RPS6KA6, IK, GAGE1, SRRM2, PRORP, PCSK5, ADCY10, CFAP43, ANO2, BAIAP2L2, UBE2I, RBMS1, INVS, TRAM2, ITPRID2,
TRPC6, LUC7L2, CD5, ZNF609, OR2W1, HAUS5, GTPBP10, CRABP2, MIEF1, GSC2, IMPDH1, ING4, SEC23IP, ZNF207, XPOT, RFX5, MED1, IPO8, GPX5, TMOD2, NMBR, TIAM2, EEF1A1, ENDOU, PRODH,
FN3KRP, MYEF2, CCDC144A, UNC5B, WNK1, CUL1, TAP2

Decreased expression (234):
TCEAL4, RRAGD, MIR124-1HG, TAGLN, DHPS, NPY, LZTS3, SLC4A1, PIK3R1, SASH3, CDS2, ATP7A, JAG1, TREM1, IGLL1, HPD, MYT1L, LIN7A, GYG1, OR10H1, CDH22, CNN1, CACNB4, PDP1, TMOD1,
HOXC8, AKAP4, HP, AHSP, HNF4A, PHF7, TNP1, KCNIP2, GNG7, NFAT5, SRPRB, OXCT1, TMEM106B, YBX2, LRRC40, LCN2, AOX1, DLGAP5, PRKCI, PINLYP, PPP3CB, VAPA, SNAP91, ACTL7B, FPR1,
GALNT1, ACTL6B, STMN2, PDLIM3, ENC1, GPD1L, PLA2G15, ALS2CL, BIK, ECSIT, FAM3C, FBXL2, VPREB1, S100A5, ACVR2A, HTR5A, FBRS, HES2, PAK6, PCMT1, RWDD2B, COL11A1, RAP2A, C3AR1, GRK6,
SCN2A, SLC37A1, PELP1, UCHL3, NUDT4, STAC, KCNQ1DN, LAMC2, GUCY1B1, PSMG1, APOC2, SPIDR, SORL1, NINJ2, ACTA2, LRRN3, LYRM1, FAT2, STMN4, COMP, AAK1, BTN2A3P, NAA50, PFN2, CCL11,
VPS51, CCN5, CORT, HBD, CDK14, NUP133, SC5D, LOX, UBL3, LOXL1, FOSL2, IPCEF1, CD79B, HMHB1, ENTPD6, FANCA, DNM1L, RBM15B, GSK3B, MOK, GNA15, TSPYL5, NTM, KRT16, TDO2,
TRIB1, HTR6, MPZL1, ADGRF1, APPBP2, MYBPC3, RPH3A, CCNB1IP1, BAHCC1, MIR600HG, SLC12A8, ALOX5AP, KRT23, FZD1, GMNN, ARID5A, PYY2, DGKI, FBXO34, SPIN1, TFAM, ZPR1, MKKS, MMP7, NNMT,
MAP1LC3C, SUGCT, CAMKMT, ADARB1, EGR1, COX11, HOXA6, C1D, AGAP2, AIF1, KLHL24, ADAMTS2, H6PD, MMP9, KRAS, SMARCD3, SKI, ZNF124, SIKE1, CCDC6, AREG, GRM1, EDNRA, CRYAB, PHACTR1,
MYH11, FGF17, THBS2, LDHA, DUSP26, TBC1D16, SYCP1, KCNA5, C1GALT1, TP53TG5, PPARA, CAPN1, ENPP1, EPB42, BBOF1, DMTN, TENM4, TMSB4Y, MXRA7, HAS1, GOLT1B, ABI1, UBE2NL, ITPA, RGN,
NR1D2, PLAAT2, APOA2, CRISPLD2, DCAF4, IFI30, CPNE3, F2, PHYHIP, ATP8A1, KLHL2, ZNF443, DNAJC6, NPR1, KIF1C, UGCG, RNF19A, CRNKL1, TASP1, SLC66A2, LAPTM5, ACSL4, MYL12B, MILR1, FNDC4,
LINC01963, CDK6, AHSG, IFT22, SLC19A4P, ALAS2, ESRP2, SMAD7, ASB6

Set: BRD-K00620786
